Organism: Homo sapiens
Source: Enrichr library LINCS L1000 Chem Pert Consensus Sigs
Set type: genes differentially expressed after treatment with a drug or compound
Resource: https://maayanlab.cloud/sigcom-lincs/#/Download

Up-regulated or higher (237):
ABHD4, ADK, ADPRM, ALG13, AMIGO2, ANXA7, APOA2, APOC2, APOLD1, ARG2, ARHGEF2, ARL1, ARMCX3, ASNS, ASPN, ASS1, ATF3, ATF4, ATF6, AXL, AZIN1, BEX1, CALU, CBS, CCL20,
CCN2, CCNB1IP1, CCNI, CD200, CD55, CDC42, CEBPG, CEMIP, CHAC1, CLDND1, CMPK1, CNBP, COG5, COL1A2, COL6A2, CREB5, CREM, CSGALNACT2, CSNK1E, CSTA, CTH, CXCL5, CXCL8, DAP, DDIT3,
DDIT4, DEPP1, DHRS3, DMAC2L, DNAJB9, DNAJC10, DUSP6, EGFR, EIF1, EIF2AK1, EIF2S2, EIF4B, EIF4EBP1, EIF5, ENO2, EPS8, ERBB3, ERCC1, EVI2A, F5, FAF1, FAM114A1, FBN2, FHL2, FKBP11,
FOSL1, FST, FXR1, GALNT12, GATM, GBE1, GDF15, GFPT2, GK, GNL3, GOLGA5, GOLGB1, GOLT1B, GOT1, GPC3, GRB10, GSAP, GTPBP2, HBEGF, HERPUD1, HSPA13, HYOU1, ICA1, ICAM2, IGFBP1,
IGFBP3, IL1B, INHBA, INHBE, INPP4B, ISG20, ITGBL1, ITIH2, KAT8, KDELR3, KLF9, LARP6, LETMD1, LGALS4, LGR5, LHPP, LMAN1, LONP1, LOX, LTB, LTBP1, LXN, LYRM4, MACROD1, MAFF,
MAGEA3, MAGEA6, MAGED2, MBNL2, MDM2, MET, MID1IP1, MLPH, MMP1, MOCOS, MTHFD2, MUC5AC, MYBPC1, MYC, NEBL, NOP53, NOTCH3, NT5E, NUPR1, OSER1, P4HA1, PAQR6, PCK2, PDGFA, PHGDH,
PKIG, PLAUR, PLPP2, POLR2I, POU2AF1, PSAT1, PSPH, PTPN12, PYCR1, RABGGTB, RAD23B, RASA1, RBM3, REG1A, RGCC, RGS10, RIPK2, RNH1, RPL14, RPL36, RPS25, RPS4Y1, RSL24D1, S100P, SDC4,
SEC24D, SEL1L, SELENOF, SEMA3B, SERP1, SERPINB5, SERPINB9, SERPINE2, SHMT2, SLC1A4, SLC25A6, SLC2A10, SLC38A1, SLC38A2, SLC39A14, SLC43A1, SLC7A1, SLC7A11, SLC7A5, SLCO4A1, SMOX, SNAP23, SPINK1, SPRED2, SPRY2,
STC2, STX4, TAX1BP1, TCEA1, TESC, TGIF1, TM4SF4, TMEM123, TMEM38B, TMEM39A, TMPRSS3, TNFRSF12A, TOM1L1, TRIB1, TRIB3, TSC22D1, TSC22D3, TSPAN8, UAP1, UBR7, USO1, UXT, VEGFA, VEGFC, WDR45,
WIPI1, WNK1, XBP1, XPOT, YBX3, YIF1A, ZDHHC6, ZFAND1, ZHX2, ZNF146, ZNF277, ZNF451

Down-regulated or lower (245):
TMEM164, RNF167, MEIS2, SFPQ, GABRE, CCND3, ZNF512B, AQP3, PDZK1IP1, TNFSF10, PCYOX1, S100A8, DLGAP5, SLC9A6, IFIT3, CKB, CDC25B, PLXNB2, ANGPT1, ATP6V0D1, SLC34A2, MPPED2, PGAP3, NEFH, DTL,
KMO, SYNPO, GAS1, PLA2G15, ATMIN, ID4, COL4A5, GALNT11, NAA15, CELSR2, CD14, WT1, ALDH3B2, SCPEP1, CHI3L1, CEACAM6, MFHAS1, F2R, GNG11, HSPB8, CPB1, MAFB, TCTA, ATP6AP1, PLEKHM1,
ADGRA3, FZD2, SELENBP1, HSPA1A, GPNMB, PBK, TMEM14A, ASRGL1, TSPAN12, CTSA, C1QB, CCL8, HOXB2, APOD, CCNF, FKBP1B, CD320, MNDA, C7, HMGN3, SCGB1D2, BCHE, LY6E, PTGER4, S100A9,
ATP2B4, EPHX1, CDC25A, PTGER3, CXCL14, SCGB2A1, MTCL1, FCGR2B, MYH11, GPM6B, SMC3, DEGS1, SIRPA, SCNN1A, DHCR24, AOC1, IFI30, DBI, CXCL11, INA, AUTS2, FAM13B, CCR1, RPRD2, CFI,
MEIS1, ACACA, PLK1, CLIC5, CEBPZ, C1QA, RSAD2, RIN2, MXRA7, PIK3R1, SLC61A1, OXTR, ATP6V0E2, CLU, GRN, PSRC1, TMEM50A, TUBB6, GTSE1, LGALS3BP, MGST3, SMPDL3A, PTHLH, ASAH1, IFIH1,
SELENOP, CLIC3, MAOA, STOM, TENT5A, NMU, LMO3, CCL5, CITED2, EDN1, KPNA2, IGSF3, HBB, KLF10, PCP4, TWIST1, TYROBP, GNA11, AHNAK2, RBPMS, MAPK13, TGFBR3, TUBB4B, MVP, GUCY1B1,
PDHX, HOXC6, HOXB7, EFNB2, KRAS, PRCP, MCM10, SORBS1, POLE2, AURKA, TUBB2A, GPRC5B, CADM1, ESR1, PPIG, IMPA2, SPAG5, EPHA4, ODC1, CHRDL1, TUBB3, SPR, IFI27, HERC5, MX1,
RAP1GAP, FZD1, SLC6A8, PCDH9, CP, ASPM, SLPI, RAB11FIP1, RGL1, CYP4B1, FRZB, CFB, BASP1, MYD88, HERC6, SRI, ISG15, CRYAB, TGFB1, DAB2, PON2, ADCY9, HIBCH, IFITM1, NSG1,
GUCY1A1, OLFM1, NSDHL, NUP62, SLC46A3, ABHD6, SMARCD3, SF3B4, RSU1, FGL2, TFAM, FAM53C, CLCA2, CELSR1, CCNE1, DNASE1L3, DNM1L, VTCN1, CA12, CYP1B1, KIF20A, PNMA8A, NR2F2, FLNA, CENPF,
TARP, TOX3, PLAAT4, LSS, CAV2, GPX3, QPRT, ATP5MC3, AQP1, NPY1R, HSD17B10, MUC1, SPON1, LRP2, PYGL, IFIT1, SCGB2A2, OAS3, JPT1, NACC2

Gene set: CCCP
